# AD-38-OG44_10uM

Organism: Homo sapiens
Source: Harmonizome dataset NIBR DRUG-seq U2OS MoA Box Gene Expression Profiles
Set type: drug perturbation
Association: gene-drug perturbation associations by differential expression of gene following drug perturbation
Measurement: gene expression by RNA-seq

Dose=10uM, Bempedoic Acid, ATP citrate lyase inhibitor targeting ACLY (Novartis, 10472693)

Increased expression (7):
- RPLP2 (ribosomal protein lateral stalk subunit P2)
- PHPT1 (phosphohistidine phosphatase 1)
- COX6B1 (cytochrome c oxidase subunit 6B1)
- FAU (FAU ubiquitin like and ribosomal protein S30 fusion)
- C19orf33 (chromosome 19 open reading frame 33)
- APRT (adenine phosphoribosyltransferase)
- RPL18A (ribosomal protein L18a)

Decreased expression (3):
PKM PYGO2 MESD

Link: https://pubchem.ncbi.nlm.nih.gov/compound/10472693
